Gene list: CPC014 NEU 24H-f3103-0039-10.0
Species: Homo sapiens
Database: Enrichr library LINCS L1000 Chem Pert
Set type: genes differentially expressed after treatment with a drug or compound
Resource: https://clue.io/

Up-regulated or higher (18):
- ANXA2P1 (annexin A2 pseudogene 1)
- CDH4 (cadherin 4)
- CPNE6 (copine 6)
- CRYGB (crystallin gamma B)
- CTF1 (cardiotrophin 1)
- DEFB1 (defensin beta 1)
- EID1 (EP300 interacting inhibitor of differentiation 1)
- GINS3 (GINS complex subunit 3)
- KCNK15 (potassium two pore domain channel subfamily K member 15)
- KLHL35 (kelch like family member 35)
- LCN2 (lipocalin 2)
- LHX1 (LIM homeobox 1)
- MOG (myelin oligodendrocyte glycoprotein)
- NFKBIB (NFKB inhibitor beta)
- NPRL3 (NPR3 like, GATOR1 complex subunit)
- OAZ2 (ornithine decarboxylase antizyme 2)
- P2RY13 (purinergic receptor P2Y13)
- TG (thyroglobulin)

Down-regulated or lower (24):
- ANGPT2 (angiopoietin 2)
- AOAH (acyloxyacyl hydrolase)
- APMAP (adipocyte plasma membrane associated protein)
- BNC2 (basonuclin zinc finger protein 2)
- BRAP (BRCA1 associated protein)
- CCDC81 (coiled-coil domain containing 81)
- CD207 (CD207 molecule)
- CEBPE (CCAAT enhancer binding protein epsilon)
- CIRBP (cold inducible RNA binding protein)
- CREB1 (cAMP responsive element binding protein 1)
- DNAJB5 (DnaJ heat shock protein family (Hsp40) member B5)
- EPB41L1 (erythrocyte membrane protein band 4.1 like 1)
- FAM120A (family with sequence similarity 120 member A)
- GPATCH8 (G-patch domain containing 8)
- LHFPL6 (LHFPL tetraspan subfamily member 6)
- PPIB (peptidylprolyl isomerase B)
- PPID (peptidylprolyl isomerase D)
- PPP1R17 (protein phosphatase 1 regulatory subunit 17)
- RETREG2 (reticulophagy regulator family member 2)
- TGFB2 (transforming growth factor beta 2)
- TMEM258 (transmembrane protein 258)
- ZNF79 (zinc finger protein 79)
- ZNF821 (zinc finger protein 821)
- ZNF862 (zinc finger protein 862)
